AB-28-BT90_10uM
Homo sapiens, Harmonizome dataset NIBR DRUG-seq U2OS MoA Box Gene Expression Profiles

Dose=10uM, N-[3-[4-(2-fluorophenyl)piperazin-1-yl]propyl]quinoline-8-sulfonamide, Angiogenesis Inhibitors;Aquaporin 1 (AQP1) Inhibitors targeting AQP1 (Novartis, 5307948)

Link: https://pubchem.ncbi.nlm.nih.gov/compound/5307948
Set type: drug perturbation
Association: gene-drug perturbation associations by differential expression of gene following drug perturbation
Measurement: gene expression by RNA-seq

Increased expression (18):
C19orf33, RPL18A, RPL38, RPS5, RPS27, RPS29, COX8A, MZT2A, ATP6V0B, FAU, RPS21, SSR4, RPL37A, NDUFS8, KISS1, COX6B1, RPL37, RPS15

Decreased expression (7):
CCDC3 UBFD1 CENPU ADGRG1 ZNF384 ELFN2 RAB21
